Organism: Homo sapiens
Source: Harmonizome dataset NIBR DRUG-seq U2OS MoA Box Gene Expression Profiles
Set type: drug perturbation
Association: gene-drug perturbation associations by differential expression of gene following drug perturbation
Measurement: gene expression by RNA-seq

Decreased expression (1):
- PPP3CA (protein phosphatase 3 catalytic subunit alpha)

Gene list: AE-03-BM76_0.1uM
Dose=0.1uM, Gamma-Aminobutyric Acid targeting GABRR1 (Novartis, 119)
Link: https://pubchem.ncbi.nlm.nih.gov/compound/119
